Organism: Homo sapiens
Source: Enrichr library LINCS L1000 Chem Pert
Set type: genes differentially expressed after treatment with a drug or compound
Resource: https://clue.io/

Up-regulated or higher (94):
- ADH5 (alcohol dehydrogenase 5 (class III), chi polypeptide)
- NPBWR2 (neuropeptides B and W receptor 2)
- EPS8 (EGFR pathway substrate 8, signaling adaptor)
- FAIM (Fas apoptotic inhibitory molecule)
- DR1 (down-regulator of transcription 1)
- AQP1 (aquaporin 1 (Colton blood group))
- SLC5A6 (solute carrier family 5 member 6)
- RNGTT (RNA guanylyltransferase and 5'-phosphatase)
- ATP1A1 (ATPase Na+/K+ transporting subunit alpha 1)
- GREM2 (gremlin 2, DAN family BMP antagonist)
- HACD3 (3-hydroxyacyl-CoA dehydratase 3)
- SDHAF3 (succinate dehydrogenase complex assembly factor 3)
- DTNA (dystrobrevin alpha)
- SLC25A46 (solute carrier family 25 member 46)
- PCGF2 (polycomb group ring finger 2)
- KCND3 (potassium voltage-gated channel subfamily D member 3)
- KIF5C (kinesin family member 5C)
- INF2 (inverted formin 2)
- ALPG (alkaline phosphatase, germ cell)
- KHDRBS1 (KH RNA binding domain containing, signal transduction associated 1)
- IL16 (interleukin 16)
- HIGD2A (HIG1 hypoxia inducible domain family member 2A)
- CARMIL1 (capping protein regulator and myosin 1 linker 1)
- HDGFL3 (HDGF like 3)
- UBQLN2 (ubiquilin 2)
- EP400 (E1A binding protein p400)
- ATXN2L (ataxin 2 like)
- OPLAH (5-oxoprolinase, ATP-hydrolysing)
- BAHD1 (bromo adjacent homology domain containing 1)
- NEU2 (neuraminidase 2)
- PMP22 (peripheral myelin protein 22)
- AMT (aminomethyltransferase)
- ING1 (inhibitor of growth family member 1)
- JPT2 (Jupiter microtubule associated homolog 2)
- STK10 (serine/threonine kinase 10)
- ITGA2B (integrin subunit alpha 2b)
- TRIM13 (tripartite motif containing 13)
- HADH (hydroxyacyl-CoA dehydrogenase)
- AOC3 (amine oxidase copper containing 3)
- GP2 (glycoprotein 2)
- ARHGAP28 (Rho GTPase activating protein 28)
- ZNF148 (zinc finger protein 148)
- KIRREL1 (kirre like nephrin family adhesion molecule 1)
- BBS4 (Bardet-Biedl syndrome 4)
- ZNF83 (zinc finger protein 83)
- CCNC (cyclin C)
- KCNJ1 (potassium inwardly rectifying channel subfamily J member 1)
- CA14 (carbonic anhydrase 14)
- EDA (ectodysplasin A)
- DPT (dermatopontin)
- BCKDK (branched chain keto acid dehydrogenase kinase)
- CD58 (CD58 molecule)
- BTF3P11 (basic transcription factor 3 pseudogene 11)
- AGRN (agrin)
- CLDN7 (claudin 7)
- HAVCR1 (hepatitis A virus cellular receptor 1)
- IFT81 (intraflagellar transport 81)
- ATP11A (ATPase phospholipid transporting 11A)
- DLGAP2 (DLG associated protein 2)
- XPO7 (exportin 7)
- CUL5 (cullin 5)
- BATF (basic leucine zipper ATF-like transcription factor)
- SLC1A4 (solute carrier family 1 member 4)
- AMZ2 (archaelysin family metallopeptidase 2)
- EIF1AX (eukaryotic translation initiation factor 1A X-linked)
- GPATCH8 (G-patch domain containing 8)
- CACNG4 (calcium voltage-gated channel auxiliary subunit gamma 4)
- RETREG2 (reticulophagy regulator family member 2)
- CUL4B (cullin 4B)
- GABRB3 (gamma-aminobutyric acid type A receptor subunit beta3)
- CEP85 (centrosomal protein 85)
- SORBS3 (sorbin and SH3 domain containing 3)
- IKZF1 (IKAROS family zinc finger 1)
- FBXL12 (F-box and leucine rich repeat protein 12)
- PPAN (peter pan homolog)
- CEP76 (centrosomal protein 76)
- EMG1 (EMG1 N1-specific pseudouridine methyltransferase)
- CEP57 (centrosomal protein 57)
- CDC40 (cell division cycle 40)
- HSD17B11 (hydroxysteroid 17-beta dehydrogenase 11)
- NOS3 (nitric oxide synthase 3)
- APOE (apolipoprotein E)
- ATP2C1 (ATPase secretory pathway Ca2+ transporting 1)
- LAP3 (leucine aminopeptidase 3)
- CCDC25 (coiled-coil domain containing 25)
- ADGRB1 (adhesion G protein-coupled receptor B1)
- ZNF821 (zinc finger protein 821)
- BCL10 (BCL10 immune signaling adaptor)
- CCR9 (C-C motif chemokine receptor 9)
- C1orf115 (chromosome 1 open reading frame 115)
- COL1A1 (collagen type I alpha 1 chain)
- ATP2B1 (ATPase plasma membrane Ca2+ transporting 1)
- ECEL1 (endothelin converting enzyme like 1)
- CDK10 (cyclin dependent kinase 10)

Down-regulated or lower (107):
ACSL1 ACYP2 AIMP1 AP1S2 AP3S2 APOC4 APPBP2 ARHGAP26 ASGR1 ASGR2 ASS1 ATF5 AURKA BEX4 BIN3-IT1 BMS1 BSPRY C2 C22orf31 C3 C5 CASP1 CCL5 CLEC7A CNTLN
COG7 CORO1A CPNE6 CPOX CXCR1 CYLD DAXX DCAF7 DCAF8 DDR1 DHRS2 DMP1 DNAJC12 DNAJC4 DNMT1 DOCK6 DPH5 DPYD DRAM1 DRD4 DSCR4 EHMT1 EIF5A ERN1 FGFR2
FOXO4 FTSJ1 FXYD7 GMIP GML GNG11 GRN H2AC8 HHEX HNRNPR HROB HSPH1 IFT74 IGFBP1 IGHM IPO13 ITGB3BP JMJD7 JPT2 MELK NOSIP NREP NRG1 OLFML2B PGAP4
PHGDH PLXNA1 PPAT PPP1R14B PPWD1 PRB1 PRDX6 PSMC6 PVRIG RAB3GAP1 RAI14 RECK RFC2 RFX1 RNPS1 RPN1 RRAGA RXYLT1 SFRP1 SKP1 SLC19A4P SLC38A6 SOD2 SPINK2 SRC
TBPL1 TEAD3 TP53BP1 TUBB6 UBE2J1 WDTC1 ZNF586

Gene set: CPC006 NCIH2073 6H-salermide-120.0
